Organism: Homo sapiens
Source: Harmonizome dataset CMAP Signatures of Differentially Expressed Genes for Small Molecules
Set type: small molecule perturbation
Association: gene-small molecule associations by differential expression of gene following small molecule perturbation
Measurement: gene expression by microarray

Increased expression (99):
- ADORA3 (adenosine A3 receptor)
- AGFG1 (ArfGAP with FG repeats 1)
- ANGEL2 (angel homolog 2)
- ANTXR1 (ANTXR cell adhesion molecule 1)
- APP (amyloid beta precursor protein)
- ARL2BP (ARF like GTPase 2 binding protein)
- ATP8A2 (ATPase phospholipid transporting 8A2)
- ATXN2L (ataxin 2 like)
- BAZ2A (bromodomain adjacent to zinc finger domain 2A)
- BCL2 (BCL2 apoptosis regulator)
- CA5B (carbonic anhydrase 5B)
- CACNG4 (calcium voltage-gated channel auxiliary subunit gamma 4)
- CCDC121 (coiled-coil domain containing 121)
- CEP41 (centrosomal protein 41)
- CHRDL1 (chordin like 1)
- CHRNA1 (cholinergic receptor nicotinic alpha 1 subunit)
- COL4A6 (collagen type IV alpha 6 chain)
- CREBZF (CREB/ATF bZIP transcription factor)
- CRHR2 (corticotropin releasing hormone receptor 2)
- CTDSPL (CTD small phosphatase like)
- DCAF1 (DDB1 and CUL4 associated factor 1)
- DOCK9 (dedicator of cytokinesis 9)
- ERC2 (ELKS/RAB6-interacting/CAST family member 2)
- ESRRG (estrogen related receptor gamma)
- ETV6 (ETS variant transcription factor 6)
- FEZ1 (fasciculation and elongation protein zeta 1)
- FKBP10 (FKBP prolyl isomerase 10)
- FOXN2 (forkhead box N2)
- FOXN3 (forkhead box N3)
- FRMD4B (FERM domain containing 4B)
- GJA8 (gap junction protein alpha 8)
- GK2 (glycerol kinase 2)
- GPATCH4 (G-patch domain containing 4 (gene/pseudogene))
- GPT (glutamic--pyruvic transaminase)
- GUK1 (guanylate kinase 1)
- HEG1 (heart development protein with EGF like domains 1)
- HPS1 (HPS1 biogenesis of lysosomal organelles complex 3 subunit 1)
- HTR3A (5-hydroxytryptamine receptor 3A)
- IFFO1 (intermediate filament family orphan 1)
- IGHG1 (immunoglobulin heavy constant gamma 1 (G1m marker))
- ING2 (inhibitor of growth family member 2)
- IPO9 (importin 9)
- ITGA2B (integrin subunit alpha 2b)
- KCNAB1 (potassium voltage-gated channel subfamily A regulatory beta subunit 1)
- KLF4 (KLF transcription factor 4)
- KLF9 (KLF transcription factor 9)
- KRT7 (keratin 7)
- LAT2 (linker for activation of T cells family member 2)
- LDHC (lactate dehydrogenase C)
- LEFTY1 (left-right determination factor 1)
- LGALS8 (galectin 8)
- LIMCH1 (LIM and calponin homology domains 1)
- LLGL1 (LLGL scribble cell polarity complex component 1)
- LRP2 (LDL receptor related protein 2)
- LRP4 (LDL receptor related protein 4)
- LYRM9 (LYR motif containing 9)
- MAGI1 (membrane associated guanylate kinase, WW and PDZ domain containing 1)
- MAP2 (microtubule associated protein 2)
- MC2R (melanocortin 2 receptor)
- MCF2L (MCF.2 cell line derived transforming sequence like)
- MEFV (MEFV innate immunity regulator, pyrin)
- MMP15 (matrix metallopeptidase 15)
- MOBP (myelin associated oligodendrocyte basic protein)
- MPP3 (MAGUK p55 scaffold protein 3)
- MX2 (MX dynamin like GTPase 2)
- NECAB2 (N-terminal EF-hand calcium binding protein 2)
- NFASC (neurofascin)
- NME5 (NME/NM23 family member 5)
- OLR1 (oxidized low density lipoprotein receptor 1)
- OTOR (otoraplin)
- PDCD2 (programmed cell death 2)
- PHF14 (PHD finger protein 14)
- PITX2 (paired like homeodomain 2)
- PKP4 (plakophilin 4)
- PTN (pleiotrophin)
- PTPRN2 (protein tyrosine phosphatase receptor type N2)
- RAB14 (RAB14, member RAS oncogene family)
- RAB6B (RAB6B, member RAS oncogene family)
- RBFOX2 (RNA binding fox-1 homolog 2)
- REPS2 (RALBP1 associated Eps domain containing 2)
- RPL10L (ribosomal protein L10 like)
- RPS6KB1 (ribosomal protein S6 kinase B1)
- SAFB (scaffold attachment factor B)
- ST7L (suppression of tumorigenicity 7 like)
- SYDE1 (synapse defective Rho GTPase activating protein 1)
- SYN2 (synapsin II)
- SYT17 (synaptotagmin 17)
- TBX5 (T-box transcription factor 5)
- TGM2 (transglutaminase 2)
- THBD (thrombomodulin)
- THBS4 (thrombospondin 4)
- TJAP1 (tight junction associated protein 1)
- TMPRSS6 (transmembrane serine protease 6)
- TNFRSF11B (TNF receptor superfamily member 11b)
- TNIK (TRAF2 and NCK interacting kinase)
- TRD (T cell receptor delta locus)
- ZFP36L1 (ZFP36 like 1 zinc finger CCCH-type)
- ZNF141 (zinc finger protein 141)
- ZNF334 (zinc finger protein 334)

Decreased expression (98):
ACAD10, ADAM2, ADGRB2, ALOX12, ALPK1, BTF3P12, C22orf46P, CAPN15, CAPN5, CBX4, CCDC106, CCDC198, CCL2, CENPO, CIDEB, CINP, CNKSR1, CPNE7, CREB5, CXCR2, DBF4B, DSPP, EDN1, ELP6, EVPL,
FBXL15, FLT4, FRMPD1, GABRR2, GLS2, GPR75, GRM4, GUSBP3, H1-3, H2BC15, HAMP, HSPB6, IRF2BP1, KANSL3, KCNMB4, KDM8, KIAA0319L, KLF13, KLHL26, KRT31, LIME1, LLPH, LOC257152, LY6D, MBL1P,
MED31, MFGE8, MRPS18C, MYL9, MYO15A, MYO1D, NOCT, NOTCH4, NPFFR1, ODF2, OLFML2A, OR2F1, PALM, PHACTR4, PKD1L1-AS1, PLXNB3, PRB3, PRM2, PRR7, RGS17, RNF126P1, RNF2, SAMD9, SCGB2A2, SDC3,
SEMA4D, SLC5A2, SOD3, SOX12, SPTBN2, STX5, TBC1D22B, TESPA1, TIGD6, TLN1, TRAPPC14, TRMT9B, TSC22D4, TUT1, UBQLN4, USP20, WNT1, WNT7A, XAB2, ZNF140, ZNF480, ZNF76, ZYX

Gene list: salsolidin-4226
